Gene set: ADGRG1
Organism: Homo sapiens
Source: Harmonizome dataset LINCS L1000 CMAP CRISPR Knockout Consensus Signatures
Set type: gene perturbation
Association: gene-gene associations by differential expression of gene A following perturbation of gene B
Measurement: gene expression by L1000 assay
adhesion G protein-coupled receptor G1. This gene encodes a member of the G protein-coupled receptor family and regulates brain cortical patterning. The encoded protein binds specifically to transglutaminase 2, a component of tissue and tumor stroma implicated as an inhibitor of tumor progression. Mutations in this gene are associated with a brain malformation known as bilateral frontoparietal polymicrogyria. Alternative splicing results in multiple transcript variants. [provided by RefSeq, Feb 2014] (NCBI Entrez Gene Database, 9289)
Link: https://ncbi.nlm.nih.gov/gene/9289

Increased expression (249):
IFI27, MX1, IFI44L, IFIT3, DNAJA3, ISG15, IFIT1, CAV1, CA2, FABP5, HSPA1A, FABP4, OLFML2A, MX2, CLIC5, IFI44, HERC5, IFI6, ACKR3, THBD, OASL, ATF3, H2BC5, RSAD2, KLF4,
MT1X, COL15A1, ADIRF, IFI16, ID1, ECM1, AQP1, FGFR1, CADM1, LAMP3, NID1, CD40, LITAF, CXCR4, CALML5, IRF7, TENT5A, FBXL12, SP110, CSRP2, MT2A, SELENBP1, COG7, EGR1, CLEC2B,
LGALS3BP, CD93, ARNT2, MGLL, AKR1B10, MT1F, KLF6, AIM2, FOXO1, CDH5, ADGRG2, BST2, HSPB8, MAF, RHOF, EGR2, TYRP1, CTSA, OAS1, H2AC6, SLC2A1, GUSBP3, PHACTR4, DDX60, ORC1,
CXCL10, TMEM131L, BEX3, LAPTM4B, MPHOSPH8, SLC16A1, CRABP1, PCSK6, SPINK5, CYP4B1, CLEC3B, MCAM, SLC18A1, TPBG, JCHAIN, NES, OAS2, SAMD9, TUBB2A, HSPB1, RGCC, PCK1, HERC6, KRT1, RPP38,
MAGEA3, DSG1, IER2, AKAP8L, CRABP2, TPD52, PLVAP, ENPP2, ABCG1, WARS1, SMPDL3A, CD36, PODXL, MAN2A1, LGALS13, SST, CDKN1A, TFAP2C, ZG16, SLC43A3, COL6A1, UGT2B17, SELE, SYNPO, IFIT2,
BTG1, FOSB, IFIH1, ASS1, CCNA2, VWF, ISG20, LUM, IL36G, MFAP2, SLC26A3, MIR22HG, CARD10, MARF1, CRK, EGLN3, ADH1B, IFITM1, TRMT2B, PDZD2, DAXX, RAB21, LSM5, RUNX3, ZEB1,
FRZB, ID3, BIRC3, MARCKS, SPRR2B, ADAT1, TMSB15A, RREB1, MSX1, MT1M, SUPV3L1, FGF13, PRDX6, MT1H, GINS4, NPIPB3, CDIPT, COL14A1, LCP1, PTPRZ1, RSL1D1, NIBAN1, RTN2, RASIP1, SP100,
H1-2, FKBP4, RIGI, GPM6B, GRK5, KYNU, LY96, TSPAN8, HMBOX1, RRAD, KRT14, MAP1LC3B, NIT1, COPA, MAGEA1, PDLIM1, CCR7, MT1G, ANOS1, PSAP, XBP1, GPNMB, SERPINB4, NAT1, TAC1,
RAPGEF2, PSMA7, RGS1, BTG3, NLGN4X, HAL, ABCG2, ITIH5, BMP2, TMEM140, CXCL11, ARHGEF2, ITPR3, MLLT11, AHNAK2, COL6A2, SOWAHC, TNFSF10, CHAC1, CYTIP, ISLR, OAS3, SELENOP, ACOT7, HMOX1,
CTTN, CITED2, GRAMD2B, PCDH17, PI3, CMAHP, PCSK5, SLC35A3, MCUR1, COL4A2, SPRR1B, PSMB2, IFI35, FLT1, SLC75A1, EMCN, ERAP1, IL13RA2, HCCS, SULT1C2, MEP1A, MBD1, GPR137B, L1CAM

Decreased expression (249):
LTF, CHI3L1, ENC1, CTSZ, S100A8, KRT19, NPY, LCN2, NUDT11, KRT7, RGS4, TSPYL5, VTCN1, PCP4, CYP1B1, OLFM4, MAOA, EFHD2, FPR1, CD9, RARRES1, GFAP, ALDH2, ALOX5, SRGN,
EFEMP1, NISCH, SRC, FCN1, SPTSSA, LGALS1, IDH2, LYN, TACSTD2, ZBTB18, QPCT, WASF1, MS4A6A, CD14, LRRN3, LGR5, SCD, MT3, PIK3R1, AGR2, MMP7, DNM1L, NRGN, VCAN, FADS1,
SNAP25, IPO13, SPOCK1, PSD3, ITGAE, FCER1A, GABRP, DPYD, FGFR3, ALK, DIRAS3, ASCL1, S100A9, ADD3, FOXG1, SPINT2, NUSAP1, PLOD2, DDAH1, HS3ST1, DACH1, RTN3, MBOAT7, AQP4, SIRPA,
PRKAR2B, MEIS2, FOXC1, PEG3, DPEP1, TSPAN6, DGKZ, RAB40B, APOC1, NME4, FASN, ATP13A3, CRLF1, SLC27A5, SORBS2, ELOVL5, SORL1, F5, FJX1, GATA2, LTA4H, EFNB3, CPSF4, CAMP, HTRA1,
C3, LST1, ICA1, STMN4, DPM3, CCNB2, SMARCA1, ADAM9, FGL2, STEAP1, ADGRG1, POSTN, PLCB1, MPC2, SH3YL1, RAB25, TESC, NQO1, CCND2, LGALS3, APBA2, TARDBP, TPSAB1, SERPINA3, SELENOT,
ABHD2, PENK, SCN3A, RNF43, ALDH3A2, CLEC10A, ENTPD6, PITX3, GALNT11, FCER1G, CA11, ECT2, ARFGAP3, ABCC3, ITGB3BP, CHI3L2, SELENOF, TMT1A, ITGA2B, RNF167, SLC17A7, NAMPT, CTNNA2, CKS2, SLC14A1,
SLC1A1, EML3, ADAP1, UPK1B, PRKAR1B, ASRGL1, GNG10, LILRA2, GABRA1, SHB, IGSF6, OMG, CD2, OPCML, GATA3, CHST2, CUX2, DNTT, SERPINA1, MYT1L, PIN1, TLN1, ARID4A, FSD1, PTPRE,
CYFIP1, PTPRD, PRKCA, SCRG1, CCR1, CYBA, DPY19L2P2, LSR, KLK3, HS2ST1, ABAT, RNASE2, SATB2, UBE2S, ARHGAP26, GNAO1, RAD23B, CAMK1, AMD1, DSP, HNRNPA0, NPR3, POLR2L, APMAP, FBN2,
FARP1, NCAN, NSMF, MMP12, VAV3, PTMS, TIMM9, BSPRY, ACSL1, SDHAF3, EPCAM, PACSIN3, TNFSF13, NKX3-1, ALDH3A1, KLK2, MACROH2A1, NPM3, FGR, TAF15, YKT6, CAMK2A, SV2A, HAS2, PRP4K,
PSRC1, COMT, EPHA4, RAB15, ITGB2, CDC42EP3, SERP1, BNIP3, NEO1, CDH10, FXYD2, IPO5, TCEA2, SCN2A, SPA17, RAD21, NFAT5, CITED1, ACAT2, CYBB, NDRG2, ELAVL4, PKM, NME5
